Gene set: LJP006 HEPG2 24H-BI-2536-1.11
Species: Homo sapiens
Database: Enrichr library LINCS L1000 Chem Pert
Set type: genes differentially expressed after treatment with a drug or compound
Resource: https://clue.io/

Up-regulated or higher (31):
- ACTC1 (actin alpha cardiac muscle 1)
- ADAMTS1 (ADAM metallopeptidase with thrombospondin type 1 motif 1)
- ADGRE5 (adhesion G protein-coupled receptor E5)
- AMFR (autocrine motility factor receptor)
- ATP2B1 (ATPase plasma membrane Ca2+ transporting 1)
- C5AR1 (complement C5a receptor 1)
- CD9 (CD9 molecule)
- COL4A5 (collagen type IV alpha 5 chain)
- COL4A6 (collagen type IV alpha 6 chain)
- CPA3 (carboxypeptidase A3)
- CTSV (cathepsin V)
- CX3CR1 (C-X3-C motif chemokine receptor 1)
- CYP1B1 (cytochrome P450 family 1 subfamily B member 1)
- DDX17 (DEAD-box helicase 17)
- DMXL2 (Dmx like 2)
- EGR1 (early growth response 1)
- EMX2 (empty spiracles homeobox 2)
- ENPP4 (ectonucleotide pyrophosphatase/phosphodiesterase 4)
- FOLR1 (folate receptor alpha)
- HMGN3 (high mobility group nucleosomal binding domain 3)
- MNAT1 (MNAT1 component of CDK activating kinase)
- MTSS1 (MTSS I-BAR domain containing 1)
- PDGFC (platelet derived growth factor C)
- RAB11FIP2 (RAB11 family interacting protein 2)
- RAB4A (RAB4A, member RAS oncogene family)
- RGS13 (regulator of G protein signaling 13)
- SCGB2A1 (secretoglobin family 2A member 1)
- SIX1 (SIX homeobox 1)
- STK26 (serine/threonine kinase 26)
- TRPS1 (transcriptional repressor GATA binding 1)
- UBE2S (ubiquitin conjugating enzyme E2 S)

Down-regulated or lower (56):
- PAM (peptidylglycine alpha-amidating monooxygenase)
- NREP (neuronal regeneration related protein)
- S100P (S100 calcium binding protein P)
- CXCL12 (C-X-C motif chemokine ligand 12)
- HILPDA (hypoxia inducible lipid droplet associated)
- TSPAN6 (tetraspanin 6)
- NETO2 (neuropilin and tolloid like 2)
- LY6D (lymphocyte antigen 6 family member D)
- XBP1 (X-box binding protein 1)
- PSMB9 (proteasome 20S subunit beta 9)
- FABP4 (fatty acid binding protein 4)
- DHRS3 (dehydrogenase/reductase 3)
- IGL (immunoglobulin lambda locus)
- C1R (complement C1r)
- CD99 (CD99 molecule (Xg blood group))
- FRZB (frizzled related protein)
- PSMB8 (proteasome 20S subunit beta 8)
- MXRA5 (matrix remodeling associated 5)
- IGLJ3 (immunoglobulin lambda joining 3)
- SORBS2 (sorbin and SH3 domain containing 2)
- MYLK (myosin light chain kinase)
- EAPP (E2F associated phosphoprotein)
- CEACAM5 (CEA cell adhesion molecule 5)
- IFRD2 (interferon related developmental regulator 2)
- ID3 (inhibitor of DNA binding 3)
- PRDX4 (peroxiredoxin 4)
- CD34 (CD34 molecule)
- ADAM12 (ADAM metallopeptidase domain 12)
- MYC (MYC proto-oncogene, bHLH transcription factor)
- TRIB3 (tribbles pseudokinase 3)
- HLA-DQA1 (major histocompatibility complex, class II, DQ alpha 1)
- THBS2 (thrombospondin 2)
- CD200 (CD200 molecule)
- PXDN (peroxidasin)
- HMOX1 (heme oxygenase 1)
- LOX (lysyl oxidase)
- POLE2 (DNA polymerase epsilon 2, accessory subunit)
- CIDEB (cell death inducing DFFA like effector b)
- HERPUD1 (homocysteine inducible ER protein with ubiquitin like domain 1)
- IGHM (immunoglobulin heavy constant mu)
- JCHAIN (joining chain of multimeric IgA and IgM)
- MDK (midkine)
- CA12 (carbonic anhydrase 12)
- CDK4 (cyclin dependent kinase 4)
- VCAM1 (vascular cell adhesion molecule 1)
- C1S (complement C1s)
- PLVAP (plasmalemma vesicle associated protein)
- CEACAM6 (CEA cell adhesion molecule 6)
- LXN (latexin)
- LPL (lipoprotein lipase)
- C2CD2 (C2 calcium dependent domain containing 2)
- UBE2C (ubiquitin conjugating enzyme E2 C)
- CDK1 (cyclin dependent kinase 1)
- CXCL14 (C-X-C motif chemokine ligand 14)
- CEBPA (CCAAT enhancer binding protein alpha)
- SORBS3 (sorbin and SH3 domain containing 3)
